Organism: Homo sapiens
Source: Harmonizome dataset CMAP Signatures of Differentially Expressed Genes for Small Molecules
Set type: small molecule perturbation
Association: gene-small molecule associations by differential expression of gene following small molecule perturbation
Measurement: gene expression by microarray

Increased expression (99):
LRRN2, NRP2, DDIT3, RNASE2, IQCK, EPHB2, ALOX5AP, SLC19A3, AIM2, HR, TNFAIP3, WDR33, ULBP1, NR2E3, HEYL, CHAC1, COL6A1, MRPL41, CADM4, ELAC1, BEGAIN, PIPOX, TRIL, C3, DNAJB5,
DGCR8, STS, NSUN6, PTPRJ, KAZALD1, GPR143, LPAR4, DLK1, GLB1L, TLR2, FRMD1, ATP12A, LRRC23, SEMA7A, SQSTM1, SAMD9, ADD2, TXNIP, BCL6, FOXF2, MELTF, GSTT4, KLF3, CD1A, NCR3,
PART1, NKX2-5, LILRA1, SPRY4, ICA1, SLC30A5, TRPM3, HPX, NUPR1, ACSBG2, ALDH7A1, CRISP1, PURG, FUT7, SCN11A, C2orf72, S100A8, LZTS1, CDC14B, PML, HIC2, LTC4S, GABRA2, ITGB1, KLHL29,
CASP4, MEOX2, INHBE, R3HDM1, RPS28, EMID1, RGS6, GNG7, FBLN1, KIF21B, CACNA1S, FAM13C, TRIM31, ESM1, GNAO1, SATB2, TBC1D1, NR4A2, VLDLR, BAZ2A, TNFRSF13B, DDIT4, IGFBP3, SLC7A11

Decreased expression (100):
- A1CF (APOBEC1 complementation factor)
- ACSL4 (acyl-CoA synthetase long chain family member 4)
- ADGRE5 (adhesion G protein-coupled receptor E5)
- AFAP1 (actin filament associated protein 1)
- ALS2CL (ALS2 C-terminal like)
- BCAS1 (brain enriched myelin associated protein 1)
- BCL11B (BCL11 transcription factor B)
- BCORL1 (BCL6 corepressor like 1)
- BFSP1 (beaded filament structural protein 1)
- BGLAP (bone gamma-carboxyglutamate protein)
- C5AR2 (complement C5a receptor 2)
- CBL (Cbl proto-oncogene)
- CD82 (CD82 molecule)
- CENPO (centromere protein O)
- CNKSR1 (connector enhancer of kinase suppressor of Ras 1)
- CNNM4 (cyclin and CBS domain divalent metal cation transport mediator 4)
- CORO7 (coronin 7)
- CPA4 (carboxypeptidase A4)
- CRY2 (cryptochrome circadian regulator 2)
- DCP1A (decapping mRNA 1A)
- DNMT3A (DNA methyltransferase 3 alpha)
- EFNA3 (ephrin A3)
- ELOVL4 (ELOVL fatty acid elongase 4)
- FAM204A (family with sequence similarity 204 member A)
- FOXN2 (forkhead box N2)
- GABRR2 (gamma-aminobutyric acid type A receptor subunit rho2)
- GAREM1 (GRB2 associated regulator of MAPK1 subtype 1)
- GATA4 (GATA binding protein 4)
- GMPR (guanosine monophosphate reductase)
- GPR27 (G protein-coupled receptor 27)
- GRAMD1C (GRAM domain containing 1C)
- HOXA4 (homeobox A4)
- HOXC8 (homeobox C8)
- IKBKE (inhibitor of nuclear factor kappa B kinase subunit epsilon)
- IL12RB1 (interleukin 12 receptor subunit beta 1)
- IL22 (interleukin 22)
- ING4 (inhibitor of growth family member 4)
- INO80D (INO80 complex subunit D)
- INPP5B (inositol polyphosphate-5-phosphatase B)
- ITIH2 (inter-alpha-trypsin inhibitor heavy chain 2)
- KPNA5 (karyopherin subunit alpha 5)
- LHX2 (LIM homeobox 2)
- LRP5L (LDL receptor related protein 5 like (pseudogene))
- LRRC20 (leucine rich repeat containing 20)
- LRRC8E (leucine rich repeat containing 8 VRAC subunit E)
- MAP3K8 (mitogen-activated protein kinase kinase kinase 8)
- MAPK7 (mitogen-activated protein kinase 7)
- MATK (megakaryocyte-associated tyrosine kinase)
- MRNIP (MRN complex interacting protein)
- MVP (major vault protein)
- NCALD (neurocalcin delta)
- NDE1 (nudE neurodevelopment protein 1)
- NEUROD4 (neuronal differentiation 4)
- NRGN (neurogranin)
- OR7E47P (olfactory receptor family 7 subfamily E member 47 pseudogene)
- PAIP2B (poly(A) binding protein interacting protein 2B)
- PDK4 (pyruvate dehydrogenase kinase 4)
- PDPR (pyruvate dehydrogenase phosphatase regulatory subunit)
- PER3 (period circadian regulator 3)
- PGBD5 (piggyBac transposable element derived 5)
- PMP22 (peripheral myelin protein 22)
- PODXL2 (podocalyxin like 2)
- POMT2 (protein O-mannosyltransferase 2)
- RAB30 (RAB30, member RAS oncogene family)
- RAB40C (RAB40C, member RAS oncogene family)
- RAPSN (receptor associated protein of the synapse)
- RBM41 (RNA binding motif protein 41)
- RGS19 (regulator of G protein signaling 19)
- RGS2 (regulator of G protein signaling 2)
- SCN1B (sodium voltage-gated channel beta subunit 1)
- SDC3 (syndecan 3)
- SIGLEC15 (sialic acid binding Ig like lectin 15)
- SLC20A2 (solute carrier family 20 member 2)
- SLC26A2 (solute carrier family 26 member 2)
- SLC44A1 (solute carrier family 44 member 1)
- SLC67A1-AS (SLC67A1 antisense RNA)
- SMPD2 (sphingomyelin phosphodiesterase 2)
- SNX16 (sorting nexin 16)
- SPIDR (scaffold protein involved in DNA repair)
- STAG3L1 (STAG3 cohesin complex component like 1 (pseudogene))
- TGFB1I1 (transforming growth factor beta 1 induced transcript 1)
- TINF2 (TERF1 interacting nuclear factor 2)
- TLR5 (toll like receptor 5)
- TMCC2 (transmembrane and coiled-coil domain family 2)
- TMEM158 (transmembrane protein 158)
- TMEM242 (transmembrane protein 242)
- TMLHE (trimethyllysine hydroxylase, epsilon)
- TRAIP (TRAF interacting protein)
- TRIM5 (tripartite motif containing 5)
- TUBA3C (tubulin alpha 3c)
- TUBG2 (tubulin gamma 2)
- VAX2 (ventral anterior homeobox 2)
- WDR4 (WDR4 tRNA N7-guanosine methyltransferase non-catalytic subunit)
- WLS (Wnt ligand secretion mediator)
- WNT10B (Wnt family member 10B)
- ZBTB22 (zinc finger and BTB domain containing 22)
- ZMYM3 (zinc finger MYM-type containing 3)
- ZNF446 (zinc finger protein 446)
- ZNF574 (zinc finger protein 574)
- ZNF747 (zinc finger protein 747)

Gene set: abamectin-6081
